Organism: Homo sapiens
Source: Enrichr library RNAseq Automatic GEO Signatures Human
Set type: genes differentially expressed between conditions of a GEO RNA-seq study

Up-regulated or higher (250):
WDR12, EPM2A, ZKSCAN8, DIAPH2, ARHGAP18, NADK2, CLGN, TAF1D, GPCPD1, WDR72, TMEM167B, GFPT1, ZNF300, EFL1P2, SCAMP1, PTPN4, CCDC90B, ZNF529, WDR36, ZNF419, SPIN3, TMEM123, PSAT1, LACTB2, KDM1B,
AGPS, MCMDC2, ME1, PXK, GRPEL2, PRNP, CCDC91, TMEM260, CASK, GNL3, GALNT3, MT-ND3, ZNF770, NCR3LG1, PDK1, JMY, LRRC8D, CEBPG, ZNF12, TUBE1, RSF1, ZBTB21, GLS, DNAJC10, STC2,
TMEM267, PGRMC2, RAPH1, TAF4B, SLC1A3, ERCC8, MOSPD1, TMEM263, FBXO30, COPB1, LRPPRC, RP11-159D12.5, DYNC2H1, CNIH1, BLTP3A, HSPA13, TAS2R64P, RIOX2, TRAPPC13, REV3L, IKZF5, ZNF197, WDR35, PIK3CA, ZNF322,
TXLNGY, PPIP5K2, KLF11, HSPA9, SLC25A36, RCN1, TMEM33, NLGN1, CEP170, ELP2, ATF4, RPL17-C18orf32, TSTD2, MTHFD2, MBTD1, ZNF674, ZNF84, PYROXD1, NFIL3, ZNF182, ARAP2, KIFAP3, EPS15, CLIC4, TARS1,
HMG20A, ZNF844, TSEN15, BNIP2, SKIC3, ASAH2, CCDC14, CCNG1, KLF3, PUS10, LRP12, XRN1, MTHFD2L, PTPN13, AC084219.2, THNSL1, ZNF25, PTER, ZNF773, BCAT1, RNF152, WEE2, ZFAND1, RSL24D1, VLDLR,
ATG14, TRAK2, DDX21, TCEA1, MITF, AC006116.27, ATP2B1, AZI2, AKAP5, AHI1, RDH10, MAPK6, LYRM1, PMAIP1, PLRG1, IFRD1, KLHL31, AGTPBP1, EPRS1, BBS7, TIMM9, GNG12, AC097374.2, TRMT13, ACSM3,
ZBTB41, SLC7A1, DCAF4, TRMT11, FAM3C, EIF3E, SGTB, C9orf72, SLC7A2, LMBRD2, NLN, RMP64, CEP120, UTP25, GTF3C3, OGFRL1, TIPRL, ABLIM1, TSEN2, DNAH14, CXADRP2, RUFY3, PREPL, EMC2, XPOT,
SEC63, SLC38A1, MAL2, MLLT3, LZTFL1, IARS1, DMAC2L, PBRM1, LANCL1, SENP7, KLHL42, CLK1, AC005154.8, FAM86B1, GOLT1B, DPH6, NARS1, SLC16A9, STRBP, XPO5, BIRC3, RPL22, DPH5, GPX8, SLC39A14,
SLC16A1, ETFRF1, ZNHIT6, ZNF667, TLCD4-RWDD3, NR1D2, SGPP1, CHD9, ANKRD18EP, POLI, SHPRH, ARRDC3, LRIF1, MOSMO, PRTG, GARS1, NCOA7, RRM2B, IMPACT, NPL, ZNF181, ZMYM2, ZNF33B, TBC1D8B, ZDHHC23,
UFM1, PDE8B, DOP1A, MYC, USP3, CSNK1G3, ZCCHC7, TATDN1, AKR1C2, HLTF, GOLIM4, ZNF33A, EFR3A, ULBP1, KICS2, NABP1, CPEB4, NRCAM, SLC31A1, PSPH, RP11-548K23.11, RCL1, ZNF559-ZNF177, ZNF605, FKBP7

Down-regulated or lower (250):
ABCA7, ABCB9, ABCD1, ABHD12, ABHD17A, ADAT3, ADGRL1, ADRM1, AGRN, AHDC1, AL078584.1, ALG12, AMH, ANAPC2, ANKRD13D, AP2A1, AP5B1, ARAF, ARHGEF18, ARRDC1, ASPNAT, ATG4D, ATP6V0C, B4GALNT4, BAD,
BCL2L1, BCR, BICRA, BRAT1, BTBD2, C1orf122, C1QL1, CCDC106, CD151, CDC42BPG, CDK2AP2, CEBPA, CEP170B, CERS1, CFAP410, CHST14, CIC, CITED2, CITED4, CKB, CLEC11A, CNOT3, COMT, CORO7, COX7A1,
CRELD2, CSNK1G2, CTB-50L17.10, CTDP1, CTXN1, CXXC1, DCXR, DGCR2, DGKQ, DGKZ, DPP9, DTX2, DUSP1, ECHDC3, EDC4, EEFSEC, EEPD1, ENDOG, EPN1, ETFB, F8A3, FAM89B, FBRS, FBRSL1, FBXL19,
FBXL6, FEZF2, FGFR3, FGFRL1, FKRP, FLII, FXR2, FZD9, FZR1, GAS2L1, GATA2, GATD1, GHRHR, GNAI2, GNG13, GPC1, GPER1, GPR137, GRIN1, GRK1, H1-10, H2AJ, HIP1R, HMG20B, HOXB13,
HYAL3, IDH2, IGSF8, IRAK1, IRF2BP1, IRX2, IRX5, JMJD8, KLHL17, KLHL26, KLK4, LMF2, LRFN1, LRP3, LRP5, LRPAP1, LRRC26, LRRC8A, LSR, LY6E, MAFB, MAP1S, MAP2K3, MAP3K11, MAP7D1,
MAPK7, MARCKSL1, MARK2, MBD3, MBOAT7, MED24, MESP1, METRN, MEX3D, MGAT4B, MRPL23, MVD, MYO9B, NELFA, NHERF1, NHSL3, NOTCH1, NPLOC4, NR2F6, OSBPL5, OTUB1, PAK4, PCNX3, PGAP6, PIDD1,
PIGQ, PIM3, PIP4P1, PIP5K1C, PITX1, PLCB3, PLEC, PLEKHF1, PLEKHH3, PLOD1, PLPPR2, PNPLA2, POR, PPAN-P2RY11, PPP1CA, PRKD2, PRR12, PTOV1, PTPN18, RAD9A, RAI1, RAMP1, RBM10, REEP6, REPIN1,
RETREG2, REXO1, RHOB, RHOC, RHOT2, RNASEH2C, RP11-192H23.4, RP11-40A7.2, RP11-80H5.5, RP11-98J23.1, RTEL1-TNFRSF6B, RTL8C, SACK1H, SAMD1, SBNO2, SCAF1, SCRIB, SDF2L1, SELENON, SELENOO, SEMA3F, SETD1B, SH2B2, SHROOM1, SLC45A3,
SLC4A2, SMARCA4, SMPD1, SNRNP70, SPATA2L, SPG7, SPHK2, SPON2, SRF, SSBP4, ST14, ST3GAL1, STUM, STX10, SYNE4, SYNGR2, TAF6L, TAOK2, TBC1D10A, TBX1, TECR, TIGD5, TMEM187, TMEM191B, TMEM54,
TNRC18, TOLLIP, TPGS1, TPRN, TRAF4, TREX1, TRIM62, TSR3, TTYH3, TUBB2A, TUBB3, TXNRD2, UPF1, VPS18, VWA1, WDR90, ZBTB7A, ZDHHC12, ZG16B, ZMIZ1, ZNF646, ZNF668, ZNF771, ZNF775, ZNF837

Set: O-Glcnac Transferase Fine-Tunes Myc-Dependent GSE121472 2
Study: GSE121472
